Organism: Homo sapiens
Source: BioGRID ORCS
Library: Human Activity-optimized genome-wide library (CRISPRn, knockout, Cas9)
Format: Pool, phenotype screen
Genes scored: 18077
Analysis: MaGeCK
Hit criterion: Score.2 (FDR) < 0.01 OR Score.4 (FDR) < 0.01
Study: Kesner JS (2023), PMID 37046090

Hits (22):
- PSMC2 (proteasome 26S subunit, ATPase 2): MAGeCK pos score 8.65e-12
- PSMD2 (proteasome 26S subunit ubiquitin receptor, non-ATPase 2): MAGeCK pos score 9.8e-12
- PSMD3 (proteasome 26S subunit, non-ATPase 3): MAGeCK pos score 1.19e-11
- PSMC5 (proteasome 26S subunit, ATPase 5): MAGeCK pos score 6.08e-10
- BAG6 (BAG cochaperone 6): MAGeCK pos score 8.21e-10
- PSMD14 (proteasome 26S subunit, non-ATPase 14): MAGeCK pos score 4.09e-09
- PSMD1 (proteasome 26S subunit, non-ATPase 1): MAGeCK pos score 6.91e-09
- PSMB7 (proteasome 20S subunit beta 7): MAGeCK pos score 7.12e-09
- PSMA6 (proteasome 20S subunit alpha 6): MAGeCK pos score 1.63e-08
- PSMB4 (proteasome 20S subunit beta 4): MAGeCK pos score 9.08e-08
- PSMD7 (proteasome 26S subunit, non-ATPase 7): MAGeCK pos score 1.03e-07
- RNF126 (ring finger protein 126): MAGeCK pos score 1.34e-07
- PSMA7 (proteasome 20S subunit alpha 7): MAGeCK pos score 1.73e-07
- PSMC4 (proteasome 26S subunit, ATPase 4): MAGeCK pos score 4.61e-07
- PSMD6 (proteasome 26S subunit, non-ATPase 6): MAGeCK pos score 4.73e-07
- PSMA1 (proteasome 20S subunit alpha 1): MAGeCK pos score 4.74e-07
- GET4 (guided entry of tail-anchored proteins factor 4): MAGeCK pos score 5.5e-07
- PSMD8 (proteasome 26S subunit, non-ATPase 8): MAGeCK pos score 8.04e-07
- PSMD12 (proteasome 26S subunit, non-ATPase 12): MAGeCK pos score 1.05e-06
- PSMC6 (proteasome 26S subunit, ATPase 6): MAGeCK pos score 1.65e-06
- EIF2B5 (eukaryotic translation initiation factor 2B subunit epsilon): MAGeCK pos score 0.0164
- EIF2S1 (eukaryotic translation initiation factor 2 subunit alpha): MAGeCK pos score 0.919

Screen: Regulation of non-coding translation in HEK293T
authors used an AMD1 reporter to measure changes in readthrough translation in the cell
Cells: HEK293T (Embryonic Kidney Cell Line)
Setup: Timecourse, 48 Hours
Phenotype: protein/peptide accumulation
